Organism: Homo sapiens
Source: Enrichr library SysMyo Muscle Gene Sets
Set type: genes differentially expressed in disease samples or models against controls
Resource: http://sys-myo.rhcloud.com/

Up-regulated or higher (6):
AQP7, CKB, DBP, HYES, INHA, NDRG4

Gene list: MGS85 Rat gastrocnemius dexamethasoneAndIGF v untreated PMID 14618091
Study: PMID:14618091
